# CRCGN015_MCF10A.WT.HP_24H:A20

Organism: Homo sapiens
Source: Harmonizome dataset Carcinogenome Chemical Perturbation Carcinogenicity Signatures
Set type: small molecule perturbation
Association: gene-small molecule perturbation associations by differential expression of gene following small molecule perturbation
Measurement: gene expression by L1000 assay

n-[4-(5-nitro-2-furyl)-2-thiazo?lyl]formamide 32.78 um perturbation at 24 h in MCF10A.WT.HP (Carcinogenome)

Increased expression (37):
- SLC25A13 (solute carrier family 25 member 13)
- CRELD2 (CRELD disulfide isomerase 2)
- NOL3 (nucleolar protein 3)
- CEBPD (CCAAT enhancer binding protein delta)
- CHEK1 (checkpoint kinase 1)
- SNX11 (sorting nexin 11)
- CPSF4 (cleavage and polyadenylation specific factor 4)
- UVRAG (UV radiation resistance associated)
- AAMDC (adipogenesis associated Mth938 domain containing)
- LGMN (legumain)
- FSD1 (fibronectin type III and SPRY domain containing 1)
- PMAIP1 (phorbol-12-myristate-13-acetate-induced protein 1)
- EPHB2 (EPH receptor B2)
- PSMB10 (proteasome 20S subunit beta 10)
- PRMT7 (protein arginine methyltransferase 7)
- IL7 (interleukin 7)
- RANBP17 (RAN binding protein 17)
- KDM8 (lysine demethylase 8 (putative))
- L1TD1 (LINE1 type transposase domain containing 1)
- ACAA1 (acetyl-CoA acyltransferase 1)
- PRR36 (proline rich 36)
- CADM1 (cell adhesion molecule 1)
- MRPL11 (mitochondrial ribosomal protein L11)
- TBX2 (T-box transcription factor 2)
- ARHGEF10L (Rho guanine nucleotide exchange factor 10 like)
- GHR (growth hormone receptor)
- NOTCH1 (notch receptor 1)
- SLC5A5 (solute carrier family 5 member 5)
- PKN1 (protein kinase N1)
- RAP1GAP (RAP1 GTPase activating protein)
- TGFB3 (transforming growth factor beta 3)
- HOXB5 (homeobox B5)
- ZFHX3 (zinc finger homeobox 3)
- STX4 (syntaxin 4)
- H2AB2 (H2A.B variant histone 2)
- LAMC3 (laminin subunit gamma 3)
- IRF3 (interferon regulatory factor 3)

Decreased expression (41):
- PCNA (proliferating cell nuclear antigen)
- CRK (CRK proto-oncogene, adaptor protein)
- TM9SF3 (transmembrane 9 superfamily member 3)
- DNAJA3 (DnaJ heat shock protein family (Hsp40) member A3)
- TM9SF2 (transmembrane 9 superfamily member 2)
- KHDC4 (KH domain containing 4, pre-mRNA splicing factor)
- LDHD (lactate dehydrogenase D)
- RHOA (ras homolog family member A)
- IFRD2 (interferon related developmental regulator 2)
- TMEM230 (transmembrane protein 230)
- CAB39 (calcium binding protein 39)
- XPNPEP1 (X-prolyl aminopeptidase 1)
- PSMG1 (proteasome assembly chaperone 1)
- CRTAP (cartilage associated protein)
- ALDOC (aldolase, fructose-bisphosphate C)
- DSG2 (desmoglein 2)
- NDUFAF3 (NADH:ubiquinone oxidoreductase complex assembly factor 3)
- MAP4K4 (mitogen-activated protein kinase kinase kinase kinase 4)
- DNAJC5 (DnaJ heat shock protein family (Hsp40) member C5)
- CASP8AP2 (caspase 8 associated protein 2)
- MSN (moesin)
- IARS1 (isoleucyl-tRNA synthetase 1)
- TRPC4AP (transient receptor potential cation channel subfamily C member 4 associated protein)
- IDH3B (isocitrate dehydrogenase (NAD(+)) 3 non-catalytic subunit beta)
- ANO10 (anoctamin 10)
- IFNGR1 (interferon gamma receptor 1)
- ENOPH1 (enolase-phosphatase 1)
- DHX29 (DExH-box helicase 29)
- SNX5 (sorting nexin 5)
- DNAJC1 (DnaJ heat shock protein family (Hsp40) member C1)
- PPP2R3C (protein phosphatase 2 regulatory subunit B''gamma)
- UQCC1 (ubiquinol-cytochrome c reductase complex assembly factor 1)
- ITPRID2 (ITPR interacting domain containing 2)
- GNL3 (G protein nucleolar 3)
- FASTKD5 (FASTK mitochondrial RNA regulator 5)
- DLGAP3 (DLG associated protein 3)
- S100P (S100 calcium binding protein P)
- CDS2 (CDP-diacylglycerol synthase 2)
- SERINC1 (serine incorporator 1)
- SACM1L (SAC1 like phosphatidylinositide phosphatase)
- IARS2 (isoleucyl-tRNA synthetase 2, mitochondrial)
